Set: CPC002 HA1E 24H-pp 1-10.0
Species: Homo sapiens
Database: Enrichr library LINCS L1000 Chem Pert
Set type: genes differentially expressed after treatment with a drug or compound
Resource: https://clue.io/

Up-regulated or higher (154):
ABCE1, ACD, ACOX1, ACTL7A, ADAP1, ADRA1A, AHCYL2, ALDH1L1, ALDOA, ANAPC5, AOX1, AP2B1, APOE, APOF, ARHGEF12, ARMC6, BTF3P11, CALCRL, CALU, CALY, CD4, CD40, CD80, CEP76, CLCNKB,
CLDND1, CLEC10A, CLEC11A, CLEC1B, CMAS, CNOT1, CNPPD1, COX7A2, CPOX, CTNNAL1, CXCR5, CYP1A2, CYP2E1, CYTH1, DNMT1, DPF2, DPT, DTNA, DUSP7, ELOVL6, EPRS1, ETAA1, ETF1, FAM182B, FBXO24,
FOXM1, FZD9, GAL, GART, GNA15, GRIN1, GSAP, GTF2H2B, GTPBP8, HAVCR1, HEXB, HUS1, IDS, IFT81, IGF1R, IGHMBP2, IGKC, IL12A, IL16, IL6ST, INO80B, INPP5B, INTS9, IPPK, IQSEC3,
ITGB1BP1, ITGBL1, ITIH4, ITPK1, ITSN1, KAT8, KAZN, KCNA2, KCND3, KCNK5, KCNQ2, KDM4A, KLHL27, KRT31, KRT5, LAMP2, LHCGR, MAB21L1, MEAK7, MLEC, MPZL1, NCR1, NFKBIB, NOP14-AS1, NPAS1,
NPAS2, NPDC1, NR0B1, NR0B2, NR3C1, NRXN2, NTRK3, OCEL1, OGT, OSBPL7, PCNA, PIP, PIP4K2A, PLA2G2E, PLPBP, PMP22, POLR2I, PPFIBP2, PPIA, PPP1CA, PRAF2, PRAMEF11, PRMT8, PRNP, PRR14,
PSG3, PTMA, QKI, RASA1, REEP4, RFC5, RPAIN, SH2D3A, SIGLEC8, SPICE1, STAC, SYNRG, SYTL2, TAF6, TAPBPL, TBC1D1, TCP11L1, TCTA, TGM3, TIMP3, TJAP1, TLE4, TXNRD1, WSB1, ZBTB24,
ZCCHC24, ZKSCAN4, ZNF10, ZNF669

Down-regulated or lower (100):
IKBKB SLC2A6 ANXA11 ESS2 GH1 PRCP CHRNG ABCA5 GGA1 GPR18 KYAT3 ADAMTS7 F11R PPARG EDN2 DFFB MPIG6B CCDC81 ALPL ARHGAP25 NTRK2 PSMD9 PLK1 DRAM1 ASAP3
CREBL2 FOS BRD4 CPS1 PTPN1 B4GALT7 EHMT1 CD6 REX1BD URI1 BTC ATP4A SSBP2 B3GALT2 HLA-DMA YJU2 MAP2K5 ADSS2 CADM4 SLC5A6 SBSPON ADCY2 STIMATE CALU DNAL4
NMT1 BCLAF1 DOCK5 SH3BP5 BIRC7 PXN CD7 BLCAP HCN2 GZMA FAIM DYNLT1 CCDC59 CPS1-IT1 GRN CACNB1 CDC40 DYRK1B APC2 EDEM3 CARMIL1 DEPDC5 ATP6V0E1 ARHGAP28 GP2
LINC01565 CCNH CPNE6 GLP2R UBE3B KLF3-AS1 C11orf71 GJB5 CACYBP ERG RNH1 ARTN AP3D1 EPOR DHRS2 EDDM3B CFLAR BABAM2 CA12 CYP2A6 CTBS EIF3M NIPSNAP1 CHD7 ESRRA
